# LJP006 MCF7 3H-PF-562271-1.11

Organism: Homo sapiens
Source: Enrichr library LINCS L1000 Chem Pert
Set type: genes differentially expressed after treatment with a drug or compound
Resource: https://clue.io/

Up-regulated or higher (58):
- LGR5 (leucine rich repeat containing G protein-coupled receptor 5)
- IFIT1 (interferon induced protein with tetratricopeptide repeats 1)
- COL11A1 (collagen type XI alpha 1 chain)
- TRIM2 (tripartite motif containing 2)
- OLFM4 (olfactomedin 4)
- NPTX2 (neuronal pentraxin 2)
- PDLIM3 (PDZ and LIM domain 3)
- MSLN (mesothelin)
- TRIM36 (tripartite motif containing 36)
- ABAT (4-aminobutyrate aminotransferase)
- TWIST1 (twist family bHLH transcription factor 1)
- AKAP12 (A-kinase anchoring protein 12)
- WFDC2 (WAP four-disulfide core domain 2)
- LGALS3BP (galectin 3 binding protein)
- SERPINA1 (serpin family A member 1)
- CHI3L1 (chitinase 3 like 1)
- ST6GALNAC5 (ST6 N-acetylgalactosaminide alpha-2,6-sialyltransferase 5)
- CLIC3 (CLIC family member 3)
- RGS5 (regulator of G protein signaling 5)
- DDX3Y (DEAD-box helicase 3 Y-linked)
- TIMP1 (TIMP metallopeptidase inhibitor 1)
- KRT6B (keratin 6B)
- MECOM (MDS1 and EVI1 complex locus)
- CHN1 (chimerin 1)
- IGFBP2 (insulin like growth factor binding protein 2)
- GATA2 (GATA binding protein 2)
- CDKN1C (cyclin dependent kinase inhibitor 1C)
- ROBO1 (roundabout guidance receptor 1)
- IL1R2 (interleukin 1 receptor type 2)
- TGFBI (transforming growth factor beta induced)
- SFN (stratifin)
- FAM171A1 (family with sequence similarity 171 member A1)
- AKR1C3 (aldo-keto reductase family 1 member C3)
- SSPN (sarcospan)
- GTPBP8 (GTP binding protein 8)
- PLA2G2A (phospholipase A2 group IIA)
- ANOS1 (anosmin 1)
- RGS16 (regulator of G protein signaling 16)
- IFIT3 (interferon induced protein with tetratricopeptide repeats 3)
- TMEM47 (transmembrane protein 47)
- TXNL4B (thioredoxin like 4B)
- TLR4 (toll like receptor 4)
- PRPF40A (pre-mRNA processing factor 40A)
- LEPROT (leptin receptor overlapping transcript)
- NR2F2 (nuclear receptor subfamily 2 group F member 2)
- CASP10 (caspase 10)
- CHPT1 (choline phosphotransferase 1)
- EIF1AY (eukaryotic translation initiation factor 1A Y-linked)
- SERPINF1 (serpin family F member 1)
- SORD (sorbitol dehydrogenase)
- KDM5D (lysine demethylase 5D)
- MLF1 (myeloid leukemia factor 1)
- CXCL14 (C-X-C motif chemokine ligand 14)
- CSGALNACT1 (chondroitin sulfate N-acetylgalactosaminyltransferase 1)
- ISYNA1 (inositol-3-phosphate synthase 1)
- SLC12A2 (solute carrier family 12 member 2)
- RUFY3 (RUN and FYVE domain containing 3)
- RNASE1 (ribonuclease A family member 1, pancreatic)

Down-regulated or lower (34):
CDC25B, CD24, TGIF1, RHOV, PROM1, OLFML2A, ZMIZ1, POLG2, HMGA2, CMAHP, SORBS1, IGHM, BAX, MGLL, HMGCR, SMAD3, VAV3, EIF5, ANXA1, CST7, BCL2, CADM1, C6orf62, PLK2, CCNF,
FABP5, PSMD10, UBE3C, CALM1, BTG2, ABCC5, TCL1A, OPN3, DENND1B
